28d PMZ
Rattus norvegicus, Enrichr library TG GATES 2020

Set type: genes differentially expressed in rat or human cells and tissues after a compound
Resource: https://toxico.nibiohn.go.jp/english/

Genes (944):
Aacs, Abca8, Abca8a, Abcb1a, Abcc2, Abcc3, Abcc4, Abcg1, Abhd11, Abhd4, Ablim3, Acaca, Acacb, Acat2, Acer2, Acot2, Acot8, Acot9, Acp3, Acsf2, Acsm2, Acsm3, Acss2, Actr1b, Acvr1c,
Acyp1, Acyp2, Adam9, Adgrf5, Adgrg2, Adgrv1, Adh1c, Adipor2, Adora1, Adora2b, Adra2b, Aff4, Ago2, Agpat3, Agxt, Ajuba, AK3L2-PS, Akap8l, Akap9, Akip1, Akr1a1, Akr1b15, Akr1c14, Akr1d1, Akr7a3,
Alas1, Aldh16a1, Aldh1a1, Aldh1a7, Aldh1l2, ALDR5, Alg12, Alg2, Ambra1, Angel2, Ano10, Anp32a, Anxa7, Ap1s1, Apex1, Aph1a, Apoa5, APOO-PS, App, Aqp7, Arf1, Por, Arhgap24, Arhgap32, Arhgef12,
Arhgef26, Arhgef28, Arhgef7, Arid1a, Arid1b, Arih1, Arl8b, Arpp19, Arrdc1, Arrdc3, Asf1a, Ash1l, Asph, Atf5, Atl3, Atp2b2, Atp5if1, Atp6v0e1, Atrx, Atxn2, Atxn7, Babam2, Baiap2l1, Baz1b, Bbs5,
Bckdk, Bco1, Bcor, Bet1l, Bhlha15, Bhlhe40, Bltp2, Bmp4, Bola1, Bola3, Borcs7, Borcs8, Brd4, Btg3, Bud23, C10h1orf35, C10h5orf15, C1galt1, C2h4orf46, C8h11orf52, Ca2, Ca3, Cacybp, Calcrl, Capns1,
Caprin1, Card10, Casp12, Casp2, Casp4, Casp7, Cavin3, Cblc, Ccdc107, Ccdc117, Ccdc127, Ccdc28a, Ccdc3, Ccdc71, Ccdc80, Ccnd1, Ccnd2, Ccnl2, Cct6a, Cd14, Cd38, Cd63, Cdc42, Cdc42se1, Cdc50b,
Cdh2, Cdk10, Cdk12, Cdkl5, Ceacam1, Cep164, Cep170, Ces1d, Cfap20, Chd1, Chd7, Chdh, Chka, Chsy1, Ciao2b, Cib2, Cidea, Cideb, Cirbp, Cisd2, Cish, Cited2, Cldn10, Cldn3, Clock,
Cltb, Cmip, Cndp2, Cnot9, Comtd1, Copg1, Cops3, Cops4, Copz1, Copz2, Cox19, Cpd, Cped1, Cpne8, Crebrf, Crebzf, Creld1, Crem, Crnkl1, Crot, Cryab, Cryl1, Csf1r, Csgalnact1, Csnk2a1,
Ctdspl2, Ctps2, Cttn, Cxcl13, Cxcl9, Cyb5b, Cybb, Cyfip2, Cyp1a1, Cyp1a2, Cyp26a1, Cyp4a8, Cyp51, Cyp8b1, Cystm1, Daam1, Dab2, Dact2, Dapk1, Dcp2, Dcph1, Ddah1, Ddi2, Ddit4, Ddx17,
Ddx6, Dedd, Dedd2, Dennd10, Dennd1b, Dhx36, Dido1, Dixdc1, Dlc1, Dlg1, Dnajb1, Dnajb14, Dnm1l, Dock10, Dph5, Dpy19l1, Dpy19l3, Dpy19l4, Dram2, Dusp1, Dusp19, Dusp5, Dusp6, Dynlt3, Dyrk2,
Echdc1, Ecpas, Edil3, Eea1, Eef2k, Eepd1, Efna5, Egr1, Ehbp1, Lbp, Eif3a, Eif4ebp1, Eif4ebp2, Eif4h, Elapor1, Elovl1, Elovl6, Emg1, Eml4, Enc1, ENO1B, Epb41l5, Epcam, Epha3, Epha4,
Ephx1, Epm2aip1, Eprs1, Erbb4, Ercc6l2, Ergic1, Eri2, Erp29, Esm1, Etnk1, Evi5, Fam120c, Fam174c, FAM177A, Fam193a, Fam204a, Fam32a, Fbxo27, Fbxo46, Fbxw7, Fem1a, Fga, Fgf1, Fgl2, Fkbp11,
Fkbp15, Flad1, Flii, Fmnl2, Fmo1, Fndc4, Fnip2, Foxa3, Foxh1, Foxj2, Foxn2, Foxn3, Foxo1, Foxp1, Frat2, Gaa, Gadd45b, Gale, Galnt1, Galnt2, Gar1, Gas5, Gatb, Gbgt1, Gbp7,
Gclc, Ggact, Ggt1, Glcci1, Gldc, Glrx, Gls2, Glyatl2, Glyctk, GM44505, Gmfb, Gmppb, Gnai2, Gnai3, Gnas, Gnat3, Gnb1, Gnmt, Gnptab, Golim4, Golm1, Golt1a, Gpam, Gpkow, Gpr68,
Gpt2, Gramd2b, Grk5, Gsap, Gse1, Gsta3, Gstm3, Gstm4, Gstp3, Gstt1, Gstt3, Gtf2h1, Gtf3c2, Gtpbp4, Gucy1a1, Gucy1b2, Gzma, H2AW, H6pd, Hacl1, Hacl2, Hao2, Hdgf, Hebp2, Hectd1,
Herc1, Hfe, Higd2a, Hint3, Hlcs, Hmgcr, Hmgn3, Hnrnpd, Hnrnpu, Hprt1, Hsd17b6, Hsd3b7, Hsdl2, Hsf2, Hsp90ab1, Hspa13, Hspa4, Hspb8, Htatip2, Hycc2, Icoslg, Id2, Id4, Ide, Ier2,
Ier3, Ier5, Ifgga2l1, Ifi27l2a, Ifnar1, Ifnar2, Ifrd1, Igfbp3, Ikzf5, Il13ra2, Il1rap, Il33, Il6st, Ildr2, Immt, Inhba, Inhbe, Insig2, Ip6k2, Ipo11, Ipo4, Ipo7, Irf1, Isyna1, Itga1,
Itga5, Jade1, Jcad, Josd1, Kalrn, Kank1, Kank2, Kat2b, Kat6a, Kcnj15, Kdm5a, Kifc3, Klf13, Klf3, Klf6, Klf9, Klhl2, Klhl7, Kmo, Kras, Krtcap3, Kxd1, Larp1, Larp4b, Lcn2,
Ldhd, Lgals2, Lgals8, Lgr4, Lgsn, Lima1, Limk2, Lin7a, Lix1l, Lman1, LOC100911506, LOC100912167, LOC100912449, LOC100912469, LOC100912602, LOC102546766, LOC102549726, LOC102550246, LOC102552369, LOC102554026, LOC134484068, LOC257642, Lox, Loxl2, Lpin1,
Lpin2, Lratd2, Lrp11, Lrp3, Lrp5, Lrtm2, Lsm10, Lsm12, Lss, Ly75, Lyz2, Mafb, Maged1, Magt1, Manba, Map3k12, Mapk9, Mapt, Marcks, Mars1, Masp2, Mb21d2, Mbip, Mbnl2, Mdm2,
Me1, Mecp2, Mecr, Med13, Mef2a, Mfap3, Mfsd11, Mga, Mgll, Mgst2, Mia3, Micu3, Mideas, Mif, Mknk2, Mkrn1, Mlec, Mllt10, Mlxipl, Mmd2, Mmgt1, Mnd1, Morc4, Mpg, Mrpl17,
Mrpl49, Mrps12, Mrps18b, Mrps2, Msi2, E2f2, Mtdh, Mtf1, Mthfs, Mtmr7, Mtrf1l, Dtnb, Myl12a, Myo10, Myorg, Nabp1, Nabp2, Nadk, Nans, Nat8, NAT8F6, Ncoa5, Nectin3, Nedd4l, Net1,
Nfil3, Nfkbia, Nherf1, Nherf2, Nipal2, Nipsnap2, Nlk, Nmnat3, Nmt1, Nnmt, Nob1, Nop16, Nop56, Nox4, Nprl2, Nr1d2, Nr1h4, Nr2f2, Nr3c1, Nrg1, Nrip1, Nsf, Nt5c3b, Nt5e, Numb,
Nutf2, Oaf, Odc1, Olr59, Onecut2, Osbpl8, P2ry2, Pabpn1, Pafah1b1, Pak1ip1, Pals1, Pals2, Papss2, Pard3, Parp1, Parp14, Pawr, Pbx2, Pdcd4, Pdcd6ip, Pdcl3, Pde3b, Pdgfra, Pdha1, Pdxdc1,
Pdzrn3, Peli2, Per2, Pes1, Pet100, Pex7, Pfkm, Pgk1, Phf5a, Phf6, Phgdh, Phlda2, Pi4k2b, Pik3c3, Pilra, Pip4k2a, Pkn1, Pla2g12a, Plbd2, Plekhb2, Plin3, Plk2, Plpp3, Plpp5, Pls3,
Pmm2, Pmvk, Pnpla8, Poc1b, Pogz, Polr3g, Ppargc1b, Ppm1k, Ppm1l, Ppp1r15a, Ppp2r1a, Ppp2r1b, Ppp2r2a, Ppp2r5c, Ppp2r5e, Prcp, Prdx3, Prkaa2, Prkce, Prkd3, Prlr, Prodh2, Prox1, Prps2, Prrc2c,
Psat1, Psma1, Psma5, Psma6, Psmb4, Psmc5, Psmd14, PSME2B, Psmg2, Psmg4, Pter, Ptgr2, Ptpn4, Ptprf, Ptprs, Pum1, Pura, R3hdm2, RAB11B-PS1, Rab14, Rab1b, Rab27a, Rab32, Rab35, Rab5b,
Rab7a, Rab8b, Rad23a, Ralgps2, Rangap1, Raph1, Rb1cc1, Rbbp8, Rbfox2, Rbm39, Rbm47, Rbm5, Rcan2, Rcbtb2, Rcc2, Rdx, Reep6, Resp18, Retreg3, Rex1bd, Rfc2, Rfx7, Rgs3, Rgs5, Rhbdf1,
Rhbdf2, Rhoa, Rhoc, Rin2, Rnd3, Rnf6, Rnps1, Rora, Rpl18a, Rpl7, Rprm, Rps27l, Rreb1, Rsbn1, Rsrp1, Rsu1, Rtn4, Rtn4rl2, Rxra, Rxrg, S100a4, S1pr1, Sardh, Sc5d, Scaf11,
Scaf8, Scoc, Sds, Sec31a, Sec61a1, Sec63, Secisbp2l, Sema6a, Sephs1, Serf1, Serpinb1a, Sertad2, Sez6, Sfmbt2, Sfxn5, Sgpl1, Sh3bp5, Shoc2, Sik2, Skil, Slc10a2, Slc13a4, Slc13a5, Slc16a12, Slc17a3,
Slc22a8, Slc23a2, Slc25a15, Slc25a25, Slc27a5, Slc35a3, Slc35b1, Slc35f6, Slc38a4, Slc39a14, Slc39a4, Ca1, Slc40a1, Slc44a1, Slc60a2a, Slc6a4, Slc6a6, Slco1a4, Slco1a6, Sltm, Slu7, Smad3, Smarca5, Smarcad1, Smim22, Smoc1,
Snhg11, Snrnp200, Snrpa, Snrpa1, Snx10, Snx25, Snx27, Son, Sox4, Spag9, Sparc, Spast, Spata13, Spin2b, Spink1, Sppl2a, Spring1, Spry2, Sqstm1, Sri, Srpk2, Srxn1, Ssr3, St3gal1, St7l,
St8sia1, Stac3, Stard13, Stat3, Stk25, Stk4, Sulf2, Sult1c2a, Sult2a6, Swi5, Syap1, Sync, Syne2, Taf1d, Taf4, Tardbp, Tbc1d17, Tbc1d9, Tbl1x, Tcf7l1, Tecpr1, Tefm, Tenm2, Tet3, Tex264,
Tfcp2, Tfe3, Tfrc, Tgfbi, Tgoln2, Thoc2, Thumpd1, Timm10b, Timm44, Timp1, Timp3, Tinf2, Tiparp, Tk1, Tkt, Tlcd1, Tle1, Tle3, Tlk1, Tm2d1, Tmed5, TMEM167, TMEM170, Tmem258, Tmem268,
Tmem39a, Tmem47, Tmem63b, Tmem82, Tmem97, Tmem98, Tnfrsf11b, Tnfrsf12a, Tnrc6b, Tob2, Tollip, Tomm5, Top1, Topbp1, Tor2a, Tpd52, Tpr, Tram1, Trappc13, Trappc4, Trhde, Trip6, Trrap, Trub2, Tsc22d1,
Tsc22d2, Tsc22d4, Tsku, Tsr1, Tstd3, Tsx, Txlna, Txnl1, Ube2d1, Ube2l3, Ube2l6, Ube4a, Ubl3, Ubn2, Ubr4, Uchl3, Ufd1, Ufl1, Uggt1, Ugt2a1, Ugt2b1, Ugt2b34, Ugt2b34l1, Usf2, Usp25,
Usp34, Usp42, Usp7, Usp9x, Vav2, Vcl, Vnn1, Vps37b, Vps52, Wapl, Wasl, Wbp4, Wdr26, Wdr83os, Wfdc21, Wiz, Wsb1, Xiap, Ypel2, Ythdf2, Zbtb20, Zc3h11a, Zdhhc2, Zdhhc23, Zfand2a,
Zfas1, Zfhx4, Zfp260, Zfp266, Zfp318, Zfp329, Zfp426, Zfp503, Zfp518b, Zfp521, Zfp618, Zfp644, Zfp68, Zmiz2, Znrf3, Zranb2, Zswim6, Zwint
